Organism: Homo sapiens
Source: Harmonizome dataset Carcinogenome Chemical Perturbation Carcinogenicity Signatures
Set type: small molecule perturbation
Association: gene-small molecule perturbation associations by differential expression of gene following small molecule perturbation
Measurement: gene expression by L1000 assay

Increased expression (642):
LCN2, MEST, CBR3, PMM2, INPP4B, BACE2, CXCL2, NR1H2, RRS1, ETS1, TXNRD1, MCOLN1, IKZF1, PLP2, BZW2, TIAM1, PTPRK, CHN1, NUCB2, UBE2L6, GADD45A, HTRA1, MMP2, PPP1R13B, PLA2G4A,
GRWD1, ABHD4, EDN1, TENT4A, MLLT11, GPR75, HMOX1, MYC, MAMLD1, CTSD, USP7, GRIN2A, OR2B2, TGFB3, SNAP25, NIPSNAP3B, CYCS, HDGFL3, NMU, CYSLTR2, COPZ2, ONECUT1, IFNA16, CCR8, NOTCH1,
ADAM21, IKZF2, SQSTM1, MBTD1, KRT81, CD200R1, CCDC30, TFAP2A, KIF26B, CCL2, FAM76A, CEBPD, COL8A2, CTLA4, NOX3, NPHP1, STK10, TAS2R4, HEBP1, TEP1, GRM6, PSG11, LOXL1, HECW1, CACNG3,
CLXN, PCDHGA9, PRR15L, ZNF550, HOXA10, GABRA5, ZNF141, MAGEC1, SPIN2A, GPR21, TMEM212, SPTLC3, KERA, ICOS, TAS2R16, UGDH, GHRH, ADAMTS20, ADAMTS9, RRH, MC5R, CHD9NB, OR1A1, PLEKHS1, ATF7,
GABRG3, POPDC3, NTSR2, HPCA, TRPM6, CSK, CD5L, LOC122526780, TAS2R7, RAI14, KRT83, EYA3, CTSL, FUT1, OMD, OLFML1, MUC16, TMEM158, RFX3, EN2, DYRK3, OCA2, NUDT9, SART1, HTR1F,
TRPV5, FAABTP, DRD1, SH3GL3, IFNA7, EXOC6B, CNTNAP3B, TAAR2, ZFP36, ZNF362, GJB4, HTR1E, RHCE, FGF23, NMBR, SLC12A5, MAGEL2, IL21, AIPL1, CNTLN, VN1R1, ST3GAL5, CCDC144A, SHC1, SLC5A7,
EPHB2, ZNF585B, CPLANE1, STARD8, SPTA1, TESK1, CCL1, IL5, ZNF613, LIMD1, IL17F, MAGEC2, ANO10, GFM1, SCN3B, MAPKAPK5, CLPX, OR52A1, TRIM49D2, OR5I1, PPEF2, PRH1-TAS2R14, DNAH2, GABRA4, CHAC1,
HYOU1, PEX11A, ZNF507, DFFA, PIK3CA, EGR1, GCNT4, CBR1, OR10H3, COL14A1, RASSF9, PGLYRP4, NDUFAF5, ZIC4, TES, CNTN5, RFPL3, HERC6, GUCY1A2, SPAM1, IL25, IFNA5, MEP1B, CEP41, PRKCE,
PLCB3, CCN3, CMKLR1, CRYGB, SPOCK1, INHBC, KRT32, ASPN, CD101, DGKB, EVI2A, CALCR, MYBPH, CALB2, GPR6, HTR2C, IQSEC3, ZNF804A, MS4A2, ZNF157, RAI2, CACNA1C, CHRNB4, RGS18, TRIM49B,
TBR1, ZNF225, DNM1, KCNA4, FAM135A, ANXA1, KHDRBS2, TAS2R13, FBXO40, HRH4, GDAP2, CREB3L1, PREX2, TEX13A, TRIM2, BSN, TBX6, OR3A1, SPACA1, OR7C2, CDPF1, SCN2A, FABP6, FBXL7, ATP8B4,
CASP2, IL3, ZNF221, IFNA10, EPYC, IKZF3, BUB1B-PAK6, INSL4, LOC100996750, IL1B, PKIA, RAD21L1, TNFSF8, GLI2, MEF2C, CTAGE1, ADCY2, ADAMTSL4, GFPT2, LSR, NNAT, OR2J2, KRT86, FZD10, ADAMTS6,
FRMPD4, CD84, OR12D3, LOC124907012, CLDN14, ATG16L1, DAAM2, RAVER2, DOC2B, GPR15, SLC6A9, HSPB6, GABRD, TSPO2, LOC107985101, PRKCH, KIF5A, PRRX1, RALYL, MYH4, ZBTB3, ZNF440, THSD4, PDGFRB, TRIM10,
ABCD2, HSPA1A, DNAI4, ZNF214, SUPV3L1, RNF122, KRTAP9-9, CACNA2D3, OR2C1, TRIM13, KCNIP2, GABRR2, RPS6KA6, MYO15A, AMELY, CDH9, TAC4, SHOX, TSHB, ARMCX4, RNLS, LRTM1, TAF4B, FOSL1, TAS2R8,
CDH8, SPINT4, CMKLR2, GRIN2B, ADRB2, USH2A, ZNF208, SYNDIG1, AGTR2, AMPH, IMPG1, GPR12, MORC1, PBOV1, FANCF, EYA2, VHL, OR1E1, STIMATE, MMP27, RGSL1, TAS2R9, RAB21, STYK1, PLA2G2F,
RAG2, EMILIN2, SPSB1, MSMB, GAD2, PCDHA9, PHYHIP, TAS2R10, MMAB, WRNIP1, MID2, IL1RAPL2, HTR1D, ST8SIA3, GPR85, LINC02854, KLF8, ERCC4, DNAH6, GPR88, THBS2, CHRNA10, TCEANC2, PRDM9, DENND4A,
BTBD8, CHRM5, CYB5R2, PCDH11X, H2BC15, CNKSR2, RIMBP2, OR2H1, TAAR5, MYH15, IL33R, TNFSF11, CDKL2, OR1G1, CBX8, GABRB3, MAP7, MAGEB3, ENTPD1, KRTAP2-3, FGF16, CAMKV, GATA2, RTP4, KIAA0408,
LNPEP, MAGEA4, PRKG1, TEX12, OR2W1, SMIM40, HOXC5, IFNA6, KCNV1, SLC25A30, IL2RA, IL2, RASAL1, HLA-DMA, GPR45, SLITRK2, ADGRB2, FAM90A1, CCNA1, FOXE3, H2BC21, COL4A3, PHAF1, ADAM12, HLA-DRA,
KLHL9, SPATA17, IPO13, DHX32, KIFBP, DIAPH3, UBE2Q1, GOLGA6B, COLEC10, LGSN, ZSCAN9, OR7E24, KCNB2, ACKR5, NPY2R, PCDHB1, ODAD2, PLA2R1, LCT, ZNF286A, GP5, SEPTIN4, RORC, DLGAP2, GYPE,
DCC, GNRHR, KCNJ5, MTMR7, CABP5, KIAA1549L, DIPK2B, ZNF423, GMPR, MCF2L2, TASL, FAM124B, MGAM2, KCNA1, SHC3, CBL, OR1F1, CHRNB3, UBQLN2, ZIC3, ZNF492, ZNF350, MAPK8, SLC14A2, FGF12,
CPA4, VEZT, BAG3, ZKSCAN8, PPARGC1B, KIF24, MILR1, LOC102725023, PAQR5, ZNF154, CYTIP, GNAT3, SLC27A3, PEX5L, CLEC2D, ITSN1, GABRG2, ADGRE3, CFAP43, EPB42, PACC1, HERC3, KIR2DL5A, TSHZ2, CXCR6,
ZNF155, ARHGEF38, LAMP5, PDK4, DRD5, PCDHGA8, ATG10, TSC22D1, B3GALT1, AKAP5, LOC102723713, ALOXE3, SIGLEC6, PPIB, GNG13, EDRF1, ZKSCAN3, GLRA3, LRRK1, HOXA3, CNGB3, ZBTB44, P4HTM, PIH1D1, NOL6,
AGBL3, KCNAB1, ATP11B, SV2B, CTNND1, SNCA, PSMD2, ESR2, CNNM1, DRC8, APBB1IP, FRRS1L, ASCL3, EXO5, LRRC32, GYPB, MSH4, HPSE2, CA7, ISYNA1, PARVA, EMSY, NARS1, MROH9, GRIP2,
CFAP44, MINAR1, XRCC2, SSTR2, TRHR, CLEC4E, FMNL3, PLCL2, PDE6C, TCP10L, LRRC15, KIAA0319, NFIL3, ZNF81, BAMBI, LARP6, ZNF623, BACH2, BACE1, CLEC1A, NHLH1, SLC6A5, WNT2, P2RX3, IL4,
FPGT-TNNI3K, F2RL2, KCNK13, ALDH3A1, IFNA8, ADH7, TP53, HID1, SLC26A4, GP6, ZNF224, TAS2R1, CHST4, SCN8A, C5AR2, EXT1, PDYN, HESX1, ADAMTS12, RIMS2, NPVF, ART4, CNOT6, SEMG1, ASMT,
FGF4, RTN1, MYO3A, PEX2, KLK2, OR2F2, HMGN5, RTCA, OR2F1, ARL4C, ZNF557, ADAM18, SYNPO2, SCD5, GABRR1, FASLG, INKA2, ZIM3, KRT38, CCDC82, NME8, TEAD3, TANC2, NMNAT2, NSUN7,
MPO, SEMA3D, KALRN, FSTL4, SYN2, SRD5A2, HHLA1, LMCD1, E2F2, DOCK10, CD72, SPATA6L, FAM13C, GML, ABL1, CPSF7, PSG7

Decreased expression (152):
TCTN1, CD320, IARS2, RFC2, PLEKHJ1, USP6NL, ALDOC, PSRC1, MELK, NISCH, FDFT1, CDC20, LYRM1, SUV39H1, CCNA2, CDC25B, NUP85, ACOT9, PGAM4, SYNE2, COG4, PIK3R4, SOAT2, CRELD2, RPIA,
CCDC92, DERA, HMGCS1, PLK1, GALE, TOP2A, BNIP3L, NLRP2B, BLCAP, C2CD5, SLC2A6, FOS, TLCD3A, AKR7A2, INTS3, LRPAP1, MRPS2, ZNF274, KIF2C, DHX29, BLMH, KIF14, MINDY1, ABCF3, STMN1,
MRPS7, YTHDF1, UBE2C, PLOD3, MYBL2, ATP6V0B, WASF3, SLC35F2, LBR, HMGCR, RBM14-RBM4, SCCPDH, MAPK13, PRPSAP1, TPGS1, SLC25A13, PRAF2, PDZD2, CDK6, PPP2R2A, EPB41L2, EDEM1, MAP3K4, TCERG1, TMEM97,
PRUNE1, NIPSNAP1, PCCB, ERBB2, RHOC, VKORC1, FAM216A, ITGB2, BDH1, MAGT1, CNOT7, NCK1, EIF4H, CLPP, DNAJA3, ASAH1, LSM6, STAMBP, PDSS2, TBPL1, ACTR10, RBM6, FIS1, CENPT, HADH,
MRPL34, TRAPPC3, CRYL1, DNAJB2, LRRC42, RFNG, CASP3, HDAC2, SLC37A4, SPDL1, CPSF4, CRLF1, BIRC5, TIMM9, RYK, PLOD1, DHTKD1, GABARAPL2, ASF1B, GNAS, CEP192, MVD, CDK8, TDRD7, CDT1,
TFB1M, COX15, ANXA7, TRAPPC4, NR2F6, NUP62, MED22, RMI1, CENPS-CORT, MRPL58, CDK1, ZDHHC18, CENPA, LSM2, EXOSC9, G3BP1, PLA2G15, GET1, RNF167, HOOK2, NUP133, CMTR1, PMPCA, ACOX1, TM9SF2,
LPP, THAP11

Set: CRCGN010_HEPG2_24H:D01
hexylresorcinol 40.2 um perturbation at 24 h in HEPG2 (Carcinogenome)
